BE-03-XC62_0.01uM
Homo sapiens, Harmonizome dataset NIBR DRUG-seq U2OS MoA Box Gene Expression Profiles

Dose=0.01uM, 1-Ter-Butyl-3-P-Tolyl-1h-Pyrazolo[3,4-D]Pyrimidin-4-Ylamine, Apoptosis Inducers;Inhibitors of Signal Transduction Pathways;Abl Kinase Inhibitors;Src Kinase Inhibitors targeting ABL1, FYN, HCK, SRC, ABL2 (Novartis, 1400)

Link: https://pubchem.ncbi.nlm.nih.gov/compound/1400
Set type: drug perturbation
Association: gene-drug perturbation associations by differential expression of gene following drug perturbation
Measurement: gene expression by RNA-seq

Increased expression (89):
RPS14, UBC, CSNK2B, RPS29, RPLP1, RPL37A, RPL38, COX6B1, COX8A, ROMO1, FAU, RPS15, NDUFA11, S100A2, RPLP2, TIMM8B, MT1E, RPS19, RPS11, RPL18, RPS27, LGALS1, SSNA1, NDUFA9, RPL18A,
RPL35A, C19orf33, MRPL52, MYL12B, NDUFB9, C12orf57, GSTP1, RPS5, SSR4, UQCR11, MRPL14, NCSTN, RPS10, NDUFB7, HSD17B10, LAMTOR4, ELOB, POLR2L, SNRPD2, S100A9, DNPH1, APEH, PLIN3, STXBP3, RPS21,
NAA38, S100A6, COX5B, PTCD1, RPS16, DNLZ, RPL28, SNRPB, PLEC, PSMB3, BLVRB, ATOX1, PTRHD1, NDUFB10, NDUFA3, EIF5AL1, MVP, PHPT1, CCT7, UQCR10, ECI1, PSMB6, SNURF, JPT1, NDUFC2,
ZNRD2, SELENOW, MBOAT7, CXCL3, KCNB2, ATP5F1E, AURKAIP1, CST3, TIMMDC1, TBCB, MPG, TMEM205, NT5C, NDUFS7

Decreased expression (133):
- ACTG1 (actin gamma 1)
- ERH (ERH mRNA splicing and mitosis factor)
- MRFAP1 (Morf4 family associated protein 1)
- SYPL1 (synaptophysin like 1)
- SPAG7 (sperm associated antigen 7)
- LARP1 (La ribonucleoprotein 1, translational regulator)
- NDN (necdin, MAGE family member)
- CUTA (cutA divalent cation tolerance homolog)
- DHRS2 (dehydrogenase/reductase 2)
- AP3S1 (adaptor related protein complex 3 subunit sigma 1)
- ACTN1 (actinin alpha 1)
- ATP1B3 (ATPase Na+/K+ transporting subunit beta 3)
- PCBP1 (poly(rC) binding protein 1)
- AFG3L2 (AFG3 like matrix AAA peptidase subunit 2)
- FOSL2 (FOS like 2, AP-1 transcription factor subunit)
- MCM3 (minichromosome maintenance complex component 3)
- DPAGT1 (dolichyl-phosphate N-acetylglucosaminephosphotransferase 1)
- PIGH (phosphatidylinositol glycan anchor biosynthesis class H)
- WWP2 (WW domain containing E3 ubiquitin protein ligase 2)
- PISD (phosphatidylserine decarboxylase)
- HNRNPAB (heterogeneous nuclear ribonucleoprotein A/B)
- CERS6 (ceramide synthase 6)
- NUP214 (nucleoporin 214)
- LTBP4 (latent transforming growth factor beta binding protein 4)
- XPO6 (exportin 6)
- POLR1A (RNA polymerase I subunit A)
- CCNY (cyclin Y)
- LYSMD4 (LysM domain containing 4)
- GNAS (GNAS complex locus)
- CCDC34 (coiled-coil domain containing 34)
- PHLDA2 (pleckstrin homology like domain family A member 2)
- GTF2A2 (general transcription factor IIA subunit 2)
- FANCI (FA complementation group I)
- PLEKHG2 (pleckstrin homology and RhoGEF domain containing G2)
- SEC13 (SEC13 homolog, nuclear pore and COPII component)
- PKM (pyruvate kinase M1/2)
- DNAAF5 (dynein axonemal assembly factor 5)
- LTO1 (LTO1 maturation factor of ABCE1)
- CCDC50 (coiled-coil domain containing 50)
- CAPN2 (calpain 2)
- RWDD2B (RWD domain containing 2B)
- KIAA2013 (KIAA2013)
- UBE2T (ubiquitin conjugating enzyme E2 T)
- C15orf61 (chromosome 15 open reading frame 61)
- EFTUD2 (elongation factor Tu GTP binding domain containing 2)
- CDC45 (cell division cycle 45)
- CCT6A (chaperonin containing TCP1 subunit 6A)
- ESYT2 (extended synaptotagmin 2)
- RPL4 (ribosomal protein L4)
- ANXA5 (annexin A5)
- KIF3B (kinesin family member 3B)
- PYCR2 (pyrroline-5-carboxylate reductase 2)
- DNMT1 (DNA methyltransferase 1)
- TCTN3 (tectonic family member 3)
- S100A10 (S100 calcium binding protein A10)
- HNRNPM (heterogeneous nuclear ribonucleoprotein M)
- RAD51 (RAD51 recombinase)
- CHCHD1 (coiled-coil-helix-coiled-coil-helix domain containing 1)
- EIF5B (eukaryotic translation initiation factor 5B)
- HMGXB4 (HMG-box containing 4)
- RAB15 (RAB15, member RAS oncogene family)
- CSNK1G1 (casein kinase 1 gamma 1)
- CTCF (CCCTC-binding factor)
- KIF5B (kinesin family member 5B)
- FXN (frataxin)
- TFG (trafficking from ER to golgi regulator)
- JKAMP (JNK1/MAPK8 associated membrane protein)
- ATRX (ATRX chromatin remodeler)
- PRPS1L1 (phosphoribosyl pyrophosphate synthetase 1 like 1)
- ACO1 (aconitase 1)
- TMEM51 (transmembrane protein 51)
- TOR3A (torsin family 3 member A)
- RABIF (RAB interacting factor)
- ACTR10 (actin related protein 10)
- ZNRF1 (zinc and ring finger 1)
- USP1 (ubiquitin specific peptidase 1)
- MPLKIP (M-phase specific PLK1 interacting protein)
- NCBP1 (nuclear cap binding protein subunit 1)
- GSTT2 (glutathione S-transferase theta 2 (gene/pseudogene))
- CD40 (CD40 molecule)
- KIF20B (kinesin family member 20B)
- PLAT (plasminogen activator, tissue type)
- PDIA3 (protein disulfide isomerase family A member 3)
- INCENP (inner centromere protein)
- CCNK (cyclin K)
- KLF6 (KLF transcription factor 6)
- TCF7L1 (transcription factor 7 like 1)
- CLOCK (clock circadian regulator)
- EIF3B (eukaryotic translation initiation factor 3 subunit B)
- AKT3 (AKT serine/threonine kinase 3)
- RAPGEF2 (Rap guanine nucleotide exchange factor 2)
- STARD8 (StAR related lipid transfer domain containing 8)
- LRRC41 (leucine rich repeat containing 41)
- ZNF740 (zinc finger protein 740)
- PLA2G6 (phospholipase A2 group VI)
- MTCH1 (mitochondrial carrier 1)
- UGDH (UDP-glucose 6-dehydrogenase)
- PRPF40A (pre-mRNA processing factor 40A)
- CD46 (CD46 molecule)
- VIM (vimentin)
- GOLT1A (golgi transport 1A)
- TPST1 (tyrosylprotein sulfotransferase 1)
- GNB1 (G protein subunit beta 1)
- RDH14 (retinol dehydrogenase 14)
- SNRNP40 (small nuclear ribonucleoprotein U5 subunit 40)
- PABPC1 (poly(A) binding protein cytoplasmic 1)
- SNAP29 (synaptosome associated protein 29)
- CMAS (cytidine monophosphate N-acetylneuraminic acid synthetase)
- DCP1A (decapping mRNA 1A)
- ANO2 (anoctamin 2)
- ZNF689 (zinc finger protein 689)
- TLCD5 (TLC domain containing 5)
- AFMID (arylformamidase)
- COX5A (cytochrome c oxidase subunit 5A)
- RFTN1 (raftlin, lipid raft linker 1)
- FTH1 (ferritin heavy chain 1)
- VAMP8 (vesicle associated membrane protein 8)
- IFT46 (intraflagellar transport 46)
- PUM3 (pumilio RNA binding family member 3)
- UBA5 (ubiquitin like modifier activating enzyme 5)
- FAT1 (FAT atypical cadherin 1)
- TMEM170A (transmembrane protein 170A)
- ARPC2 (actin related protein 2/3 complex subunit 2)
- PIGS (phosphatidylinositol glycan anchor biosynthesis class S)
- MAGEA6 (MAGE family member A6)
- JMJD7-PLA2G4B (JMJD7-PLA2G4B readthrough)
- KLF10 (KLF transcription factor 10)
- PRKAR2A (protein kinase cAMP-dependent type II regulatory subunit alpha)
- HNRNPU (heterogeneous nuclear ribonucleoprotein U)
- CEP250 (centrosomal protein 250)
- SPIDR (scaffold protein involved in DNA repair)
- POTEF (POTE ankyrin domain family member F)
- CCDC124 (coiled-coil domain containing 124)
